Organism: Homo sapiens
Source: Harmonizome dataset LINCS L1000 CMAP CRISPR Knockout Consensus Signatures
Set type: gene perturbation
Association: gene-gene associations by differential expression of gene A following perturbation of gene B
Measurement: gene expression by L1000 assay

Increased expression (250):
STK10 RPS4Y1 SORL1 IKBKE CADM1 LSM5 POSTN ASPN SHTN1 SORD COL4A5 GNAS GGH ALDH5A1 KCNJ16 PBX1 SNX1 CCNB1 APLP2 KRT18 TMT1A CXCL9 PCP4 COL5A2 TACSTD2
CCL19 GOLGA8A C2CD5 TMEM106B TPD52 RAD23B SIRT3 LYPLA1 SNX10 CSAD KRT8 PLOD2 FRY MYBL1 SOBP RNF128 CHD9 CPE DHRS2 FAM120A FBXO21 SEMA3C KLHL9 DHFR ARL6IP1
STEAP1 NPTN TSEN2 ALDH2 MGP COL3A1 OCRL PDIA3 LYZ DCPH1 IL27RA JCHAIN ZBTB20 TMX4 ARID4B CFD SRSF6 DPYSL3 GINS1 TNS3 AKAP7 PERP EFR3A ACAP2 PTK2
ANP32E SELL PJA2 GCH1 ALDH3A1 PTCH1 SEPTIN7 PLN SLC25A46 LUM ANO1 SMC2 KIF11 TBL1X KIF14 NUCKS1 TFPI2 NLRP2 CROCCP2 CXCL10 MCCC2 TARDBP BCHE ZNF652 SVIL
TNKS2 HOXA5 RAB25 FAM169A SRSF1 AVL9 FOXF1 WWC3 NR2F1 NBPF10 DICER1 LONP2 MICAL2 CCNA2 C1RL TBX3 PILRB COL15A1 LBR MTR SCAF4 SUCLG2 COL4A6 MARCKSL1 TBL1XR1
FGFR1 STAT1 HELLS PRKAR1A GTF2H2B CTSC SPARC ERBIN SAXO6 TSPO TRPC1 BCLAF1 CELSR1 MTCL1 PURA CREBZF HACD3 SH3BGRL NFIB CEP55 LPP MREG HLTF DUT NR3C1
KYNU PRR11 ADARB1 SRP9 GUSBP3 REV3L PNISR NELL2 CLMN CASP8 GPR87 FYB1 PATJ ACAD8 RPS6KA5 EPB41L4B GNAQ HNRNPA3 TSPAN13 SUN1 MTUS1 ATP6V0E2 RALGPS1 ATAD2 DMTF1
RFC3 NRN1 GMCL1 FUBP1 PFKP ESR1 DCLRE1C CST3 ADGRG6 MAP3K5 AKR1B1 PDE10A TAPBP TGOLN2 GPATCH8 EFHD2 CUX1 NCOA3 HNRNPH3 CASD1 NAA40 NAP1L2 RRM2 SETD6 FNBP1
PDE3B PDE8B IGF2BP3 ANKRD36 IQGAP2 RMI1 TRRAP ASPM RAB15 SLC26A2 SCAMP1 RAD54B DMD IDH1 EXPH5 GOLGA8H MAGEA12 ITGAV CST1 MPHOSPH9 UBQLN2 ZDHHC17 VPS13C SYNE2 RNF130
ADAM22 ELP1 ARHGAP44 CCDC47 MPZL2 APOBEC3B CANT1 DIAPH2 TERF1 DNA2 EDEM1 ZNF512B DCP2 DSTN ZNF107 KRT19 USP32P2 NIPSNAP2 H1-10 TUG1 CXCL13 IVD KCTD3 RXYLT1 SEPHS1

Decreased expression (249):
S100A9, S100A8, LTF, CRYAB, PITX3, RTN2, FOLR1, CYBRD1, FTH1, CEACAM1, RGS4, AOC1, CHAC1, HMOX1, RNASE1, TXNDC9, DOK5, NNMT, EVI2A, IER5, SERPINB6, H1-2, DLK1, CHI3L1, PPP1R3C,
AK1, MLF1, EGR3, SLPI, AGTR1, FOSL2, ENPP2, KHDRBS3, NEFH, UROD, GADD45A, EMP1, EMX2, NEU1, GPX1, CEMIP, PUF60, SERPINH1, ODC1, SLN, NAV3, CKM, VSIG4, ALOX5AP, ECM1,
GPX7, TUBA4A, PDLIM4, ASRGL1, CLIC5, MGLL, CCNB2, MDK, CSRP2, KLK11, FSCN1, EFNB2, DHRS9, MYBPC1, DYRK3, FAR2, MAFF, MYL11, ASS1, ZW10, SST, ICAM2, RAMP1, CFB, TNNT1,
GSTP1, MYL6B, ADAMTS1, DEPP1, OLFML3, KLK10, PFKM, TNNC1, UTP11, ATF4, TIMM8B, COX7A1, BIN1, IGLL1, STMN2, NEFM, CD58, THBS1, ACTN2, PHLDA2, GABRP, PPP1R15A, CD34, DDIT3, CYB5R1,
NDRG1, SAMSN1, DEPTOR, MYL1, MVP, AKR1C3, SEMA3B, C21orf91, RCAN1, C1orf54, TNNC2, MEF2C, KLK6, IGFBP6, XIC, MME, SFRP4, PRG2, FADS3, ME3, IFIT3, TM4SF1, PPP2R3C, PLAT, PENK,
NXN, GRB7, FDPS, FST, ABCF1, ACTC1, NT5E, UBE2L6, HDAC9, BHLHE41, PFKFB3, CASP10, PMAIP1, PYCARD, ISG20, MSLN, TNNI1, TTN, TPPP3, EIF2B3, FABP3, NPY, DDAH2, GJA1, TMED10,
PSMA6, SERPINB2, LAPTM5, STX3, EREG, PSTPIP2, CA2, LGALS4, HPGDS, MYBPC2, STOML2, KRT14, YARS1, EFNA1, UTP14A, GMPR, IFRD1, CDH11, HBEGF, CDKN1C, SCRG1, ITGB4, DNAJB1, AREG, FGGY,
BPI, PSMD13, RGS10, RRAGC, DACH1, DUSP7, PLA2G4C, PLIN3, DPYSL2, HOXD1, ADAMTS5, CXCL1, TPM2, H2AC6, JUP, P4HA2, CDC42EP3, SCGB2A1, ETHE1, CHMP4A, GALNT14, MFAP5, BAG1, ETFB, CXCL8,
TST, TREM2, CLEC3B, MYOT, OGFRL1, LCP1, TP53I3, DRC9, HSPA2, IFITM2, SYT1, SNHG32, RGCC, LPAR1, OPTN, CCN2, SELENOW, RAB31, DRAP1, POPDC3, ATF3, CXCL14, AK5, NAA10, RRAS,
DDX49, TWIST1, TMBIM1, JUN, P3H2, CXCL3, ARMCX2, H2BC9, DUSP2, NRIP3, LMNA, MMP10, PRSS21, TRAPPC2L, SERPINB1, NFKB1, FOXD1, POLR2G, C1GALT1, IFI44, RGS3, AAMDC, H2BC5, ZBED2

Gene set: CDKL2
cyclin-dependent kinase-like 2 (CDC2-related kinase). This gene product is a member of a large family of CDC2-related serine/threonine protein kinases. It accumulates primarily in the cytoplasm, with lower levels in the nucleus. [provided by RefSeq, Jul 2008] (NCBI Entrez Gene Database, 8999)
Link: https://ncbi.nlm.nih.gov/gene/8999
